Organism: Homo sapiens
Source: Enrichr library LINCS L1000 Chem Pert Consensus Sigs
Set type: genes differentially expressed after treatment with a drug or compound
Resource: https://maayanlab.cloud/sigcom-lincs/#/Download

Up-regulated or higher (247):
ABCC4, ABCG1, ABCG2, ACSL1, ACSL3, ADAMTS5, AEBP1, ALCAM, ALDH1A2, ALDH3B2, ANGPT2, ANO1, ANOS1, APMAP, APOD, ARG2, ARMCX3, ARMCX6, ASPN, ASRGL1, ATAD2, ATP1A1, AZIN1, BAD, BANP,
BASP1, BCAS3, BEX3, BGN, BIK, BMP4, C3, CACNA1D, CBX6, CCNF, CFB, CFI, CHPT1, CHST11, CHST15, CLDN10, CLDN8, CLGN, CLIC4, CLMN, CLU, CNPY3, COBL, COCH, COL10A1,
COL6A1, COL9A3, CP, CPVL, CRISPLD2, CSRP2, CYP1B1, DKK1, DLD, DNAJC12, DOCK4, DOK5, DUSP2, EEF1D, EFNA1, ELOVL5, ENPP1, ENY2, EPCAM, EPPK1, EPYC, ERG, ERVMER34-1, ESR1, EYA2,
F13A1, FADS1, FAM107A, FASN, FERMT2, FKBP5, FOXC1, FUCA1, GAS1, GFPT2, GRAMD2B, GTSE1, GUCY1A1, HEY1, HOXC6, IGF1, IL1R1, INHBB, INSR, IQGAP2, IRS2, ISLR, JADE1, KCTD12, KHDRBS3,
KIF14, KIF20A, KLK2, KMO, KRT18, KRT19, KRT23, KYNU, LAMC1, LAPTM4B, LCP1, LDLRAD4, LPP, LRIG1, LRRC15, LTF, LYPD1, MAGEA3, MAGEA4, MAGEA6, MAMLD1, MAOB, MARCKS, MECOM, MME,
MMP7, MPPED2, MSX1, MTUS1, MUC16, MXRA5, MYOF, NAAA, NCF2, NFIB, NID1, NINJ1, NKX3-1, NLGN4X, NOTCH2NLA, NOX4, NPY, NR2F2, NRCAM, NUDT9, NVL, NXN, OSBPL11, PACSIN2, PARVA,
PBX3, PDE4B, PDE9A, PDGFRL, PHF20, PHIP, PHLDA2, PIEZO2, PIP, PLAT, PLPP1, PLXDC1, PLXNB2, PLXNC1, PNMA8A, PODXL, PRKCA, PTGES, PTTG1IP, PUF60, PURA, PXDN, RAB20, RAMP1, RARRES1,
RASSF2, RBM47, RGL2, RGS1, RNASET2, RNF144A, RPS6KA1, RPS6KA5, RUNX3, SAMM50, SC5D, SCAND1, SCGB1D2, SCGB2A1, SCUBE2, SERPINA3, SERPINA5, SFRP4, SH3TC1, SLC1A1, SLC22A4, SLC22A5, SLC26A2, SMAD1, SMARCA1,
SNX13, SOBP, SORL1, SOX17, SPOCK1, SPON1, SREBF1, SRGN, SUZ12, SYBU, TACSTD2, TBC1D12, TBC1D16, TBC1D8, TBL1X, TCFL5, TCIM, TFAP2C, TGM2, TIMM9, TMEM135, TMPRSS3, TMSB15A, TNC, TNFRSF10B,
TNFSF10, TNIK, TRPS1, TWIST1, UBR7, UCP2, UGDH, UGT2B28, USP13, VPS28, VPS51, VTCN1, WBP1L, WFDC2, WWTR1, YTHDF1, ZBTB18, ZDHHC6, ZEB1, ZFHX4, ZMYND8, ZNF217

Down-regulated or lower (247):
ABHD2, ACTA1, ADH5, ADM, AHCYL2, AHSP, AKR1B1, AKR1B10, AKR1C1, ALDH3A1, ALDH3A2, ALDH5A1, ALDOB, ANGPT1, APLP2, APOBEC1, AREG, ASNS, ATP10B, AZU1, BEX1, CACNA2D2, CALML3, CASP1, CCDC88A,
CCL19, CCND2, CCR2, CD38, CD52, CDC20, CEACAM5, CEACAM6, CES2, CHAC1, CHGB, CHMP5, CITED2, CKS2, CLCA2, CMAS, COL17A1, COL2A1, COMMD3, COXFA4L2, CPA3, CRABP2, CRCT1, CRNN, CRYAB,
CST3, CTSE, CTSZ, CXCL11, CXCL13, CXCL14, CYTIP, DDX18, DKK3, DNAJA2, DSC3, DSG3, DUOX2, ECM1, EHD3, EIF4E, EIF5A, EML2, EMP1, ENC1, EPN2, EREG, ETHE1, ETS2, F3,
FBXO11, FDXR, FERMT1, FGFBP1, FKBP11, FUT3, G3BP1, GLS, GPX1, GSTO1, GSTP1, GTPBP8, GZMB, HBB, HBD, HDDC2, HEPH, HLA-DQA1, HOPX, IARS2, ID1, IFI35, IGFBP5, IGLL1, IKZF1,
IL18, IMPA2, ITFG1, ITGA8, ITGAE, IVL, JCHAIN, JPT1, JUP, KANK1, KIF1C, KLK12, KRAS, KRT13, KRT15, KRT16, KRT20, KRT5, KRT6A, KRT6B, KRT81, LBH, LCK, LGALS4, LPCAT4,
LTA4H, LY6D, LYZ, MALL, MAP2K1, MAPKAPK2, ME2, MINK1, MPO, MS4A1, MYC, MZB1, NEBL, NETO2, NIP7, NKX2-1, NPEPL1, NUP58, OAZ1, P3H2, PCOLCE2, PCYOX1, PDGFD, PDZK1IP1, PEG3,
PIP5K1B, PITX1, PKP1, PLAA, PLCB3, PLCB4, PLEK2, PLS3, PLSCR3, POU2AF1, PPP1R3C, PRDX4, PRSS3, PSG5, PTP4A1, QSOX1, RAPGEFL1, RASA4, RBM3, RBM34, RCAN2, REG1A, RFK, RGS13, RGS4,
RHCG, RHOB, RIOK3, RND1, RNF128, RPL26, RXYLT1, S100A14, S100A8, S100P, SCG2, SCG5, SDC1, SEL1L3, SELENOT, SERPINB1, SERPINB2, SERPINB5, SERPINE2, SFTPB, SFTPD, SH3BGRL3, SLAMF7, SLC16A1, SLURP1,
SMAGP, SNAPC3, SPINK4, SPINK5, SPRR1A, SPRR1B, SPRR2B, SRC, SST, STAR, SUCLG2, SUPV3L1, SYNGR3, TENT5C, TFB2M, TFF1, TFF3, TGFBI, TGM1, TGM3, TLE4, TLE5, TMEM45A, TNFRSF17, TOPORS,
TPGS2, TPI1, TPM2, TPSAB1, TPSB2, TRIM16, TRIM22, TSPAN5, TSPAN8, TUBA4A, TUBB2A, TUFT1, TXNDC9, UBE2J1, UPP1, VAMP1, VIM, VSNL1, YME1L1, YWHAH, ZDHHC11, ZEB2

Set: JL-7-128
